# HNF1A (DataSet_01_02)

Organism: Homo sapiens
Source: KnockTF
Method: differential expression after knockdown or knockout of a transcription factor or cofactor; direction is not given

Most changed genes, in the source's order (500):
ODAM, IL11, STMN2, SIGLEC1, RANBP3L, EEF1A2, UGT2A3, C6, PRRX2, DUOX2, AGR3, ADH1A, PRODH2, TM4SF20, ADAMTS16, RNF186, OR5AU1, CRLF1, OR10J1, BAAT, APOBEC3G, CXCL10, GC, HABP2, CFHR2,
BMP3, SOSTDC1, H1-6, CCDC80, VNN2, TLR7, SAA2, CRIP2, TMEM270, IL21R, PLA2G1B, G0S2, SSUH2, SAA4, CXCL11, C1S, NR1H4, VCAN, CDH16, TGFA, NKD1, CCDC198, TEX26, ADCYAP1, AFM,
PRNP, MMRN1, GM2A, MT1G, DCHS1, NDRG4, CREB3L3, NODAL, TNN, SAA1, CFAP92, DAOA, CD109, C1R, A4GNT, SLC26A9, C4BPB, SMPD3, SYP, ENPP3, HJV, PTPN13, F11, NPTX1, ERP27,
PLAAT4, ITIH1, UBA7, FGF21, CTSS, CGA, ACE2, UBE2E2, AEBP1, EFHD1, PDE7B, DYNLT5, RHBG, PKHD1L1, IGSF22, ADH1B, FUT2, CD36, ADH1C, MYO15A, AKT3, PLCXD3, PCSK9, COXFA4L2, ELF5,
LEFTY2, BDH1, CCL13, TMEM207, VCAM1, TENT5C, CAVIN2, SLCO1B1, EDIL3, CLTRN, PRPH, PLG, ACOT12, PRTG, BAIAP3, CAPN8, APOA4, SPP1, RETREG1, SPTLC3, CPB2, DPPA4, CXCL9, MT1X, SOD3,
SLC15A3, SLC22A16, BIRC3, NECAB2, LOC285103, LRG1, PIK3AP1, HRG, COL21A1, KRT222, C10orf55, PIK3C2G, PLEK2, KCNJ16, ABCB11, LCT, SLC24A3, CHRM1, MT1H, SLPI, CYP2A7, KLRC1, GJB2, NUPR1, LGR5,
CST9, TTYH2, CYP27C1, KLKB1, BEST1, C4BPA, CASP1, GBX2, IGFBP1, SPATA31E1, SCGN, SLC26A4, LIPH, ENAM, PLEKHB1, DHRS9, FUT1, MYH1, SV2A, GOLGA7B, CRYBB3, FAXC, DLX2, CFAP300, APOH,
DLG3, MT1M, PYGM, ASB9, MGP, RFPL4A, MT1B, ADAM2, SLC17A2, PLAU, CAPN12, EHF, IFIT1, EGF, NFAM1, MT2A, LOC643037, TREML1, IL25, GNG11, BNIP5, DBH, UPK1B, SUSD2, ITGB2,
PVT1, KIF21B, MGLL, TTN, NIBAN1, LOC100287482, FOXD1, CIB2, BFSP2, LRRIQ1, LDLRAD3, ACSM2B, ABHD17C, CLDN18, KLHL40, FGB, COL1A2, GP2, UGT2B15, SGK2, MAP2, ARHGAP31, GBP7, CXCL3, PTGS1,
TNNI3K, LOC149773, AKR1C1, ZNF829, CYP2C8, AGBL2, TMEM255A, ZFP2, S100A4, GPX2, MCAM, IL1R1, MXD4, FAM9A, HOXC12, MMP12, AKR1B10, CHI3L1, SCN4A, HOXD1, PNOC, FMO4, ITIH4, CA4, NMNAT3,
GPRC5B, GPR68, VNN1, HSF5, NMB, DDO, MT1E, ARHGDIB, CHRNA5, CNGA1, ABHD14A, IKBKE, MT1A, MYO1A, LHX2, TLR4, EPHB3, G6PC1, TRIB2, MT1F, HP, COL9A3, SEC14L5, CD300LF, S100Z,
HPR, TMOD4, CILP, RGCC, TAC3, C1QTNF1, ITGA5, C8A, AGTR2, EOMES, ZBTB16, LEFTY1, AKR1B15, TRAF5, UBASH3B, PRRX1, TFPI2, NPNT, FST, AADAC, CYP3A7, GJD2, TRAF3IP2, SERPINC1, ZPLD1,
OSR1, FAM149A, GATM, MAP1A, C5orf47, CACNA1F, TRIM36, HMGB3, IL40, KRT12, NRP2, C5, NOX3, PAPSS2, CYP8B1, RHEBL1, GPR151, CFHR1, CABCOCO1, CHN1, MYBPHL, TDO2, PDE4B, KIF3A, KYNU,
GATA3, ACVRL1, SERPINA6, CCL20, SI, CPA1, AKR1C3, ACSM2A, CALB2, SLC7A1, HEMK1, ECEL1, CXCL1, SLC16A10, CCK, RPA4, LYVE1, ANGPTL3, HOXD13, OLR1, LARP6, COXFA4L3, MAGEH1, PLPPR5, UGT2B4,
EIF4EBP1, LDHB, STAT2, GBP3, CARD9, MAOB, CHRNA4, PHYHD1, PGR, TBC1D21, FGF16, TMEM130, MPO, PARM1, C3, TRIM47, FCGBP, SEMA6D, RGS13, DNTT, KLF7, SHISAL2B, CEMP1, MUC13, TM4SF4,
PGBD5, UGT2B10, SERPINE2, CDC50B, ALDH8A1, SLC17A8, NPVF, OTC, POTEB, CFAP263, JAG2, KDELR3, SFXN2, FOXF2, RBM24, WSCD1, FAM53A, DUOXA2, GIMAP6, NAALADL1, SH2D5, UGT2B11, TLX1NB, FUT5, RAB3A,
NGFR, ZNF554, PRSS54, SMAP2, RBBP8NL, GLRX, TGM5, PIGR, SLC6A4, NRARP, CKM, AGXT2, PRR15L, CAPZA3, GRAMD2B, PPP2R2B, ECM2, NOL4, RNF182, ULBP1, CXCL2, SLC17A1, OCA2, PNMA8A, HAMP,
SH3GL2, CCDC141, ACSM1, S1PR1, SYT11, RCN1, PIP, INHBE, CSRP3, GNA15, PNLIPRP2, TFCP2L1, HSD3B7, ACTA1, YIPF5, DKC1, TPPP3, INHBB, NMRK1, FAM171B, KRT23, GALNT8, LOXL3, UNC13C, RPP40,
EPN3, SLC39A10, GRXCR2, FDCSP, CCKAR, RASGRP3, ANXA6, PMAIP1, LHFPL6, OAF, HLX, NADSYN1, LDHD, CX3CL1, SLC6A9, NOTCH3, S100A16, FSCN1, MYRIP, CLEC9A, TMEM192, ANXA10, TSPO, ZDHHC12, GYS2,
DPPA5, SOCS2, ACMSD, FAM9B, S100A9, ROPN1, RTP4, CHSY1, KISS1R, CCDC112, SEMA3B, PRDM16-DT, TNFSF10, TLR2, CROT, TESK1, P2RY14, RBP7, SCARNA22, LUM, FTCD, PRM3, PLEKHG4, MAP2K6, TLR3
